CPC014 NPC 24H-BRD-K22631935-10.0
Homo sapiens, Enrichr library LINCS L1000 Chem Pert

Set type: genes differentially expressed after treatment with a drug or compound
Resource: https://clue.io/

Up-regulated or higher (54):
- ABCD3 (ATP binding cassette subfamily D member 3)
- ADAP1 (ArfGAP with dual PH domains 1)
- AQP1 (aquaporin 1 (Colton blood group))
- ASCL1 (achaete-scute family bHLH transcription factor 1)
- ATG12 (autophagy related 12)
- ATOSB (atos homolog B)
- ATP2A3 (ATPase sarcoplasmic/endoplasmic reticulum Ca2+ transporting 3)
- ATP2B4 (ATPase plasma membrane Ca2+ transporting 4)
- ATP6V0C (ATPase H+ transporting V0 subunit c)
- BAIAP2 (BAR/IMD domain containing adaptor protein 2)
- BBX (BBX high mobility group box domain containing)
- CEP57 (centrosomal protein 57)
- CRB1 (crumbs cell polarity complex component 1)
- DBP (D-box binding PAR bZIP transcription factor)
- ELAVL1 (ELAV like RNA binding protein 1)
- EMX1 (empty spiracles homeobox 1)
- ETHE1 (ETHE1 persulfide dioxygenase)
- GABRA6 (gamma-aminobutyric acid type A receptor subunit alpha6)
- GM2A (ganglioside GM2 activator)
- GNG5 (G protein subunit gamma 5)
- HCG4B (HLA complex group 4B)
- HLA-DQB1 (major histocompatibility complex, class II, DQ beta 1)
- HMG20B (high mobility group 20B)
- HUS1 (HUS1 checkpoint clamp component)
- IFT81 (intraflagellar transport 81)
- INHBE (inhibin subunit beta E)
- KAZN (kazrin, periplakin interacting protein)
- KCND3 (potassium voltage-gated channel subfamily D member 3)
- LPAR2 (lysophosphatidic acid receptor 2)
- MRPL12 (mitochondrial ribosomal protein L12)
- NPAS1 (neuronal PAS domain protein 1)
- P4HA2 (prolyl 4-hydroxylase subunit alpha 2)
- PAF1 (PAF1 component of Paf1/RNA polymerase II complex)
- PEX1 (peroxisomal biogenesis factor 1)
- PPP1R14B (protein phosphatase 1 regulatory inhibitor subunit 14B)
- QTGAL (queuosine-tRNA galactosyltransferase)
- RABGAP1 (RAB GTPase activating protein 1)
- RASGRP2 (RAS guanyl releasing protein 2)
- SHTN1 (shootin 1)
- SMYD3 (SET and MYND domain containing 3)
- SPAG1 (sperm associated antigen 1)
- TARBP1 (tRNA guanosine 2 -O-methyltransferase TARBP1)
- TGFB1 (transforming growth factor beta 1)
- TSPAN4 (tetraspanin 4)
- ZNF783 (zinc finger protein 783)
- ZNF787 (zinc finger protein 787)
- ZNF79 (zinc finger protein 79)
- ZNHIT2 (zinc finger HIT-type containing 2)
- ZNHIT3 (zinc finger HIT-type containing 3)
- ZNHIT6 (zinc finger HIT-type containing 6)
- ZSCAN12 (zinc finger and SCAN domain containing 12)
- ZSCAN16 (zinc finger and SCAN domain containing 16)
- ZYX (zyxin)
- ZZEF1 (zinc finger ZZ-type and EF-hand domain containing 1)

Down-regulated or lower (51):
- DPH2 (diphthamide biosynthesis 2)
- HTR3A (5-hydroxytryptamine receptor 3A)
- SNX7 (sorting nexin 7)
- PPFIBP2 (PPFIB scaffold protein 2)
- DLEC1 (DLEC1 cilia and flagella associated protein)
- NUDT9 (nudix hydrolase 9)
- BLOC1S1 (biogenesis of lysosomal organelles complex 1 subunit 1)
- NR3C1 (nuclear receptor subfamily 3 group C member 1)
- HMOX1 (heme oxygenase 1)
- PPWD1 (peptidylprolyl isomerase domain and WD repeat containing 1)
- NAXD (NAD(P)HX dehydratase)
- SKIC8 (SKI8 subunit of superkiller complex)
- SLC19A4P (solute carrier family 19 member 4, pseudogene)
- PID1 (phosphotyrosine interaction domain containing 1)
- BCR (BCR activator of RhoGEF and GTPase)
- CCDC33 (coiled-coil domain containing 33)
- HTR5A (5-hydroxytryptamine receptor 5A)
- CCDC40 (coiled-coil domain 40 molecular ruler complex subunit)
- HTR2C (5-hydroxytryptamine receptor 2C)
- MAP1LC3B (microtubule associated protein 1 light chain 3 beta)
- FXYD7 (FXYD domain containing ion transport regulator 7)
- ARID4B (AT-rich interaction domain 4B)
- RFC2 (replication factor C subunit 2)
- DCPS (decapping enzyme, scavenger)
- BLNK (B cell linker)
- DTX2 (deltex E3 ubiquitin ligase 2)
- WASHC4 (WASH complex subunit 4)
- DYRK2 (dual specificity tyrosine phosphorylation regulated kinase 2)
- AKAP13 (A-kinase anchoring protein 13)
- HS6ST1 (heparan sulfate 6-O-sulfotransferase 1)
- GHRHR (growth hormone releasing hormone receptor)
- H2BC8 (H2B clustered histone 8)
- IMPDH1 (inosine monophosphate dehydrogenase 1)
- GNPDA1 (glucosamine-6-phosphate deaminase 1)
- DDR2 (discoidin domain receptor tyrosine kinase 2)
- AUP1 (AUP1 lipid droplet regulating VLDL assembly factor)
- ALDH7A1 (aldehyde dehydrogenase 7 family member A1)
- IGHMBP2 (immunoglobulin mu DNA binding protein 2)
- NSUN6 (NOP2/Sun RNA methyltransferase 6)
- DR1 (down-regulator of transcription 1)
- TEAD3 (TEA domain transcription factor 3)
- CYP4A11 (cytochrome P450 family 4 subfamily A member 11)
- LETM1 (leucine zipper and EF-hand containing transmembrane protein 1)
- GRIK3 (glutamate ionotropic receptor kainate type subunit 3)
- NRIP1 (nuclear receptor interacting protein 1)
- PCCB (propionyl-CoA carboxylase subunit beta)
- HESX1 (HESX homeobox 1)
- FUBP1 (far upstream element binding protein 1)
- GJB3 (gap junction protein beta 3)
- DCP1A (decapping mRNA 1A)
- CPOX (coproporphyrinogen oxidase)
